Gene set: MAP3K5 knockdown 96h A375
Species: Homo sapiens
Database: Enrichr library L1000 Kinase and GPCR Perturbations
Set type: genes differentially expressed after knockdown, knockout, mutation or overexpression of the named gene
Resource: https://clue.io/

Up-regulated or higher (300):
ABI3BP, ACKR5, ACR, ACTL8, ACTN3, ADAR, ADCY9, ADK, ADRA1A, AFDN, AGPAT4, ANK3, ANKH, AOC4P, APRT, ARAP2, ARHGEF4, ARIH2, ATAD3A, ATP11A, AURKB, BAZ2A, BRD7P3, BTN2A3P, C11orf58,
C1orf35, CAD, CALD1, CASKIN2, CASS4, CCDC30, CCDC33, CCDC85B, CCSER2, CCT8, CD180, CD40LG, CD6, CDKL1, CDKL5, CENPO, CEP170B, CEP192, CHEK2, CLCN6, CMKLR1, CNGB1, CNTN2, COPG2IT1, COPS3,
CPA2, CPTP, CRHR2, CRYBG2, CRYGC, CSN2, CSN3, CTIF, CUL2, CYLC1, CYLC2, DAO, DCAF8, DDX28, DELE1, DELEC1, DENND2D, DHDDS, DIAPH3, DIS3, DLGAP2, DOHH, DPH5, DPY19L1P1, DRD2,
DRD3, DRP2, DUSP26, EDC4, EEF1A1, EFNA5, EFR3B, ELAC2, EPN2, EVC, EVI5, FAM224A, FAM76A, FAM86C1P, FASTKD4, FBXW10B, FCGR1A, FETUB, FGD2, FGF23, FGF8, FLII, FLRT1, FMNL1, FNDC11,
FOXJ2, GARNL3, GATA2, GDNF, GFI1, GFRA2, GLP1R, GNL3LP1, GNPDA1, GPATCH4, GPR173, GPRC5C, GPRIN2, GPT, GRIP1, GRTP1, GTF2A1, GTPBP10, GUCY1A2, H3-4, H4C1, HAPLN2, HCN2, HCRTR1, HGH1,
HNF4A, HNF4G, HRH2, HTR4, HUNK, HYDIN, IGFLR1, IL36R, KATNBL1, KCNA1, KCNA4, KCNC4, KCNH4, KIF25, KIR3DS1, KRT83, KRT85, L3MBTL1, LCOR, LILRB5, LINC03124, LMO7, LOC100129648, LOC100294145, LOC220077,
LOC257152, LOC57399, LOC92249, LPAL2, LST1, LUZP1, MAPK7, MAPRE3, MBL1P, MED15, METTL2B, MGAT4C, MIIP, MLL4, MOG, MPP2, MPP3, MRAS, MRPL12, MRPL9, MRPS18C, MS4A5, MTMR4, MTMR8, MVB12B,
MYH15, MYL9, NDUFAF3, NEK3, NENF, NFX1, NLGN3, NOS1, NPHP1, NPHS1, NPY4R, NUDT7, OASL, OAZ3, OCM2, OR10H1, OR5I1, OR7E47P, PAK4, PARVA, PAX8, PCDHGA11, PDE6B, PDE7B, PDGFB,
PFKFB2, PHLDB1, PI15, PIGN, PITPNA, PKD2L2, PLEKHG6, PNLIPRP1, POFUT2, PPFIBP2, PRMT5, PSORS1C1, PVT1, RAD23A, RAPGEF3, RASSF7, RBPJL, REG1CP, REST, RHO, RIMS3, RIPOR1, RMC1, RPL7, RPS18,
RPS23, RPS6KA6, RRP8, RSU1, S1PR2, SAMD4A, SCN2B, SCO2, SDHB, SEMA6D, SENP6, SESN1, SH2D3C, SHANK2, SLC11A2, SLC12A9, SLC15A1, SLC22A14, SLC22A17, SLC2A8, SLC2A9, SLC7A7, SMG6, SMYD5, SNX6,
SPACA1, SPAG11A, SPTAN1, SPTBN4, SRPK3, STAU1, SYT5, TAB1, TAL1, TAS2R7, TBX19, TCP11, TEK, TERT, TEX12, TMEM144, TMSB4Y, TNP2, TNXB, TRBV10-2, TRIM10, TRMT5, TRMT61A, TRPC2, TRPC3,
TSC2, TSPAN2, TTC12, TUB, TXLNA, UBAP2L, UNC93A, UPK2, VCPIP1, VN1R1, WARS2, WASF2, WDR55, WNT8B, ZCCHC14, ZCWPW1, ZFYVE26, ZNF205-AS1, ZNF221, ZNF239, ZNF250, ZNF480, ZNF549, ZNF701, ZSWIM8

Down-regulated or lower (300):
ABCB9, ABHD8, ABI2, ACTMAP, ACVR1B, ADAM10, ADAM12, ADAM3A, ADAM8, ADH5, ADRA1B, ADRB1, AGO4, ALDH1L1, ANKLE2, ANKRD40, ANKS1B, AQR, ARHGAP26, ARIH1, ARMC9, ASB4, ATAD5, ATG16L1, ATP2B3,
ATP2C1, ATP8A2, B4GALT6, BECN1, BICRAL, BIN3, BIN3-IT1, BLMH, BMP8B, BRMS1, C14orf93, C22orf31, C3orf36, CABP2, CACTIN, CAPN1, CBLC, CCDC82, CCNJ, CCT8L2, CD320, CD93, CDC73, CDH18, CDK2,
CDK20, CDK4, CDX4, CHAT, CHD4, CHIA, CHRNA4, CIAO3, CLASP2, CNKSR2, CNNM3, CRACDL, CRYGB, CST2, CYP11B1, DCAF15, DFFA, DIPK1A, DLGAP1, DNAJA3, DNM1, DOC2A, DPY19L1, DUSP21, DYRK1A,
E2F6, EDRF1, EEF1E1, EEF1G, EXTL3, FAM182B, FAM204A, FAM234B, FAM90A1, FBXL8, FLT3LG, FUT5, GAD1, GAPDH, GCM1, GCNT2, GIPR, GJA9, GLRA1, GMEB1, GNA11, GNG13, GOLGA4, GON4L, GOSR1,
GPR25, GRAP2, GRIK1, GRIK5, GRK1, GRK4, GRM2, GTF2A2, GTF2E2, GTF2F1, HAT1, HEATR6, HGC6.3, IFT38, IGHV5-78, INPP4A, JAK3, JMJD7, KIR2DS3, KLHL25, KMT5A, KRR1, KRT37, KRT38, KRTAP5-9,
LAMA1, LAMA3, LAP3, LDHB, LDLRAD4, LFNG, LILRA5, LOC100507164, LOC440792, LRP2BP, LY6G6E, MAFK, MAGT1, MAPK4, MAPK8, MC3R, MCPH1, METAP1, MGC2889, MGRN1, MIA2, MIF, MLNR, MRPL20, MYO7B,
NAA11, NCOA3, NDUFAF5, NDUFB7, NECTIN1, NEK1, NEUROD6, NEUROG1, NEUROG3, NGRN, NME6, NR6A1, NRXN1, NSD1, NTN3, OAZ1, OLFML3, OPN1SW, OPRL1, OPRM1, OR10C1, OR10H2, OR11A1, OR2B6, OR2S2,
OR3A2, OR7A17, OR7C1, OR7E19P, OTUD7B, PANK4, PAPOLA, PAPPA2, PCDHA10, PCDHB8, PDC, PDPR, PDS5A, PEX11A, PF4V1, PFKFB4, PFN1, PGAP6, PHF3, PHKB, PLA2G4A, PLD1, PLEKHH3, PLEKHM1, PLSCR2,
PMM2, POLG, POU3F1, POU3F3, POU6F1, PPBPP2, PPP1R12A, PPP2R3B, PRCP, PRKAA2, PRKCQ, PRPSAP1, PSMC5, PSMF1, PSRC1, PTPRJ, PURA, QPCTL, RAB1A, RAG2, RBBP4, RCOR1, RFX3, RFX7, RNF128,
RNF8, RPA1, RPS13, RPS24, RPS6, RREB1, RTF1, RTN2, RUNX1, SAA3P, SAFB, SCCPDH, SCFD1, SCNN1D, SDHAF1, SEMA3D, SENP5, SIGLEC8, SLC12A6, SLC18A3, SLC25A6, SLC26A1, SLC2A4, SLC35A5, SLCO5A1,
SMG8, SMIM8, SNRNP35, SOX2, SPATA31C2, SPRED2, SPRY1, SPTLC2, SRSF3, SRSF4, SSH1, ST8SIA5, STK38, STMN3, SUPT4H1, SUZ12, TAPBPL, TARBP2, TAS2R14, TBC1D10B, TBR1, TCF12, TEX11, TKFC, TMEM134,
TOGARAM1, TRMO, TSKS, TTC27, UBC, UBE3A, UBE4B, UBR2, USP2, USP29, USP32, USP7, VENTXP1, VPS54, WDR48, WNT16, XCR1, XIAP, YEATS2, ZBTB3, ZBTB7A, ZIC4, ZKSCAN5, ZNF287, ZNF609
